Gene set: BRD-K76401790_JNK-IN-5A_PC3_24_h_0.12_um
Species: Homo sapiens
Database: Harmonizome dataset LINCS L1000 CMAP Signatures of Differentially Expressed Genes for Small Molecules
Set type: small molecule perturbation
Association: gene-small molecule associations by differential expression of gene following small molecule perturbation
Measurement: gene expression by L1000 assay

Increased expression (64):
1060P11.3, AMFR, ANKRD27, ARL4A, AURKA, AUTS2, CAV1, CHIC2, COL9A3, CPE, CRISP3, CXCL2, CXCL3, CXCR4, DCLK1, DKK3, DUSP1, ENPP2, EPAS1, EPCAM, FGFR2, FTH1, H2BC12, H2BC12L, HSPA8,
HSPD1, ID1, IL7R, IRS2, JADE2, KIF20A, KLHL21, KRT14, LAMP1, LEF1, MAGEA3, MAGEA6, MAP7, MT1M, MTSS1, NNMT, NR3C1, PCDH9, PDIA3, PLK1, PODXL, PPP3CA, PTX3, RCAN1, RFTN1,
S100P, SCGB1D2, SERPINE1, SFRP4, SLC7A1, SOX9, SPARCL1, SYNCRIP, TAGLN, TATDN2, TCF4, TCL1A, U2AF1, UAP1

Decreased expression (101):
- AGA (aspartylglucosaminidase)
- AHR (aryl hydrocarbon receptor)
- AKR1A1 (aldo-keto reductase family 1 member A1)
- AKR7A2 (aldo-keto reductase family 7 member A2)
- ALDH2 (aldehyde dehydrogenase 2 family member)
- ALDH3A1 (aldehyde dehydrogenase 3 family member A1)
- ALDH3A2 (aldehyde dehydrogenase 3 family member A2)
- ALOX5 (arachidonate 5-lipoxygenase)
- ANK3 (ankyrin 3)
- ANXA10 (annexin A10)
- ARMCX1 (armadillo repeat containing X-linked 1)
- ARMCX2 (armadillo repeat containing X-linked 2)
- ARMCX6 (armadillo repeat containing X-linked 6)
- ASPH (aspartate beta-hydroxylase)
- BCHE (butyrylcholinesterase)
- BEX4 (brain expressed X-linked 4)
- CA12 (carbonic anhydrase 12)
- CAMK2N1 (calcium/calmodulin dependent protein kinase II inhibitor 1)
- CD58 (CD58 molecule)
- CDK1 (cyclin dependent kinase 1)
- CFI (complement factor I)
- COPS7A (COP9 signalosome subunit 7A)
- CRABP2 (cellular retinoic acid binding protein 2)
- CREB1 (cAMP responsive element binding protein 1)
- CSTA (cystatin A)
- CTNND1 (catenin delta 1)
- CXCL14 (C-X-C motif chemokine ligand 14)
- CXCL6 (C-X-C motif chemokine ligand 6)
- DDX3Y (DEAD-box helicase 3 Y-linked)
- DPP4 (dipeptidyl peptidase 4)
- DTL (denticleless E3 ubiquitin protein ligase adapter)
- DUSP6 (dual specificity phosphatase 6)
- DYNLT3 (dynein light chain Tctex-type 3)
- ECHDC2 (enoyl-CoA hydratase domain containing 2)
- EIF1AY (eukaryotic translation initiation factor 1A Y-linked)
- ETV1 (ETS variant transcription factor 1)
- EXOSC4 (exosome component 4)
- FIS1 (fission, mitochondrial 1)
- FLRT3 (fibronectin leucine rich transmembrane protein 3)
- GALNT6 (polypeptide N-acetylgalactosaminyltransferase 6)
- GSPT2 (G1 to S phase transition 2)
- GSTT1 (glutathione S-transferase theta 1)
- GUCY1B1 (guanylate cyclase 1 soluble subunit beta 1)
- HES1 (hes family bHLH transcription factor 1)
- HK2 (hexokinase 2)
- HLF (HLF transcription factor, PAR bZIP family member)
- HMGA2 (high mobility group AT-hook 2)
- HNRNPD (heterogeneous nuclear ribonucleoprotein D)
- HS3ST1 (heparan sulfate-glucosamine 3-sulfotransferase 1)
- KCNJ15 (potassium inwardly rectifying channel subfamily J member 15)
- KDM5D (lysine demethylase 5D)
- KRT13 (keratin 13)
- KRT19 (keratin 19)
- LAMB1 (laminin subunit beta 1)
- LGALS1 (galectin 1)
- LGALS3BP (galectin 3 binding protein)
- LY6E (lymphocyte antigen 6 family member E)
- MAGED1 (MAGE family member D1)
- MAPT (microtubule associated protein tau)
- MCM3 (minichromosome maintenance complex component 3)
- MDK (midkine)
- MTMR11 (myotubularin related protein 11)
- MXRA5 (matrix remodeling associated 5)
- NID2 (nidogen 2)
- PCBP2 (poly(rC) binding protein 2)
- PCNA (proliferating cell nuclear antigen)
- PCP4 (Purkinje cell protein 4)
- PFKM (phosphofructokinase, muscle)
- PIK3C2B (phosphatidylinositol-4-phosphate 3-kinase catalytic subunit type 2 beta)
- PLAAT4 (phospholipase A and acyltransferase 4)
- PLAC8 (placenta associated 8)
- PLIN2 (perilipin 2)
- PPP1R3C (protein phosphatase 1 regulatory subunit 3C)
- PSMB8 (proteasome 20S subunit beta 8)
- RAD51AP1 (RAD51 associated protein 1)
- RBPMS (RNA binding protein, mRNA processing factor)
- RNASE4 (ribonuclease A family member 4)
- RPS4Y1 (ribosomal protein S4 Y-linked 1)
- S100A8 (S100 calcium binding protein A8)
- S100A9 (S100 calcium binding protein A9)
- SCPEP1 (serine carboxypeptidase 1)
- SEL1L3 (SEL1L family member 3)
- SELENBP1 (selenium binding protein 1)
- SLC15A2 (solute carrier family 15 member 2)
- SPON2 (spondin 2)
- TACSTD2 (tumor associated calcium signal transducer 2)
- TCEAL9 (transcription elongation factor A like 9)
- TFAP2B (transcription factor AP-2 beta)
- TMEM45A (transmembrane protein 45A)
- TNFSF10 (TNF superfamily member 10)
- TOMM70 (translocase of outer mitochondrial membrane 70)
- TOP2A (DNA topoisomerase II alpha)
- TOPBP1 (DNA topoisomerase II binding protein 1)
- TRIM22 (tripartite motif containing 22)
- TSPAN1 (tetraspanin 1)
- TSPAN6 (tetraspanin 6)
- UBE2A (ubiquitin conjugating enzyme E2 A)
- UBE2C (ubiquitin conjugating enzyme E2 C)
- UCP2 (uncoupling protein 2)
- ZBTB20 (zinc finger and BTB domain containing 20)
- ZSCAN18 (zinc finger and SCAN domain containing 18)
